CPC016 NEU 24H-vincristine sulfate-10.0
Homo sapiens, Enrichr library LINCS L1000 Chem Pert

Set type: genes differentially expressed after treatment with a drug or compound
Resource: https://clue.io/

Up-regulated or higher (49):
ADAMTS8, ARHGAP11A, ASRGL1, ATG3, ATG9A, ATP2B1, BMP15, BOP1, CACNA1G, CDC14B, CHD1L, CHRNB3, CLDN15, COPZ2, CORO1A, CRELD2, CTBP2, DMWD, DOCK5, EPOR, ERG, ERG28, ETF1, FAM53B, GAPDH,
GHITM, GHRHR, GYS1, IGFBP1, JPT2, KRT10, KRTAP9-9, MAN2B1, MVB12B, NPAS2, PDS5A, PLP1, PLS3, PLXNB1, PRKG1, RBM15B, RFPL2, RNASEH2A, RRP1B, SLC14A2, SLC29A1, SNCA, SQLE, YME1L1

Down-regulated or lower (37):
ACAA2 ACSL1 ALAS1 APOE ARFGAP1 ARPC2 ASPH ATP5MJ CALU CD320 CD33 CDC42BPA CDS2 CETN3 CHPF2 CIB2 DOCK2 EPHX2 EPOR EPS8 FAM120A FOS GTF2E2 HNRNPL MFNG
MRPS16 NALF2 NPBWR2 NUP62 PIK3C2B S100A13 SKP1 STAMBP TNFRSF21 UFM1 ZNF365 ZWILCH
